# LJP007 HT29 24H-mitoxantrone-10

Organism: Homo sapiens
Source: Enrichr library LINCS L1000 Chem Pert
Set type: genes differentially expressed after treatment with a drug or compound
Resource: https://clue.io/

Up-regulated or higher (123):
CCN2, TCEAL9, DYNLT3, GSTP1, CXCL13, COL5A2, LAMP3, ATP6V0B, TCF4, POLR2L, CD81, TGFBI, CAV2, GADD45B, RETREG1, CHI3L1, IGFBP5, STC1, MFAP3L, MT1M, ADGRF5, ZNF274, CD63, SDC2, SSR4,
PLS3, UQCR11, LRBA, DST, GNG10, TTC3, COL2A1, PBX3, HLA-DQA1, SF1, SFTPB, SERPING1, BACE2, DNAJC10, FOLR1, SNHG32, PMS2P5, THY1, WSB1, P4HA1, NPC2, RBPMS, SMYD3, CIRBP, TNNT1,
GUK1, ECM1, TRA2A, PSMD9, TIMP3, RBP1, CCND2, LTA4H, IFI6, ATP2C1, GALNT12, TUBA1A, EGFL6, MMP9, FIS1, ZMYM2, ZSCAN18, ASPN, METRN, MXRA5, MYCBP, TMEM14B, PHYH, COL11A1, PFKM,
PDLIM2, TSPAN6, SCP2, CTSL, HMGN5, CLTB, POSTN, SELENOP, G0S2, TSPAN7, SEM1, IGFBP7, TP53TG1, MT1F, MDFIC, SAT1, PSPH, AKAP9, MXRA7, OBSL1, SRPX, GAMT, ASAH1, APOA2, SEL1L3,
TMEM45A, SERPINA3, RRAGD, TMSB15A, CADM1, LOX, PROS1, BEX3, STAT1, SLC75A1, PALLD, CASK, CTNNAL1, ISYNA1, NDUFB2, SON, ATP6V0E2, UCHL1, SH3BGR, GAL, PPT1, GPX3, C4BPA

Down-regulated or lower (123):
ADAM10, AGO2, AKAP12, AKR1B10, ALDH1A1, ATP1B1, BTG1, CALML3, CALML5, CANT1, CCNA2, CCNF, CD24, CD58, CDC42EP3, CDC42EP4, CDKN1B, CEACAM1, CEACAM5, CEACAM6, CEBPA, CHGB, CSNK1D, CX3CR1, CXCL14,
DKK1, DNAJA1, DNAJB1, DUSP5, DUSP6, EIF5, ELF5, ERBB2, FCGBP, FZD7, GCH1, GEMIN4, GPX2, HBB, HMGCS1, HMGCS2, HOXA10, HPGD, HSPA1A, HSPA6, HSPA8, IER5, IGKC, IGL, IVNS1ABP,
JCHAIN, KLF5, KLK5, KLK6, KRT14, KRT19, KRT23, LASP1, LPAR6, LTF, MALL, MARCKS, MARCKSL1, MCM10, MED1, MELK, METTL3, MSH6, MYC, MYH11, NET1, NFKBIA, NKX3-1, NOP56, NR1H2,
NUP62, PCNA, PIP4K2B, PLEC, PPP3CA, PTGER4, PUF60, RIN2, RNF111, RNF19B, RNPS1, RRS1, RYBP, S100A2, S100A9, S100P, SERPINB5, SFN, SLC38A2, SLC52A2, SMAD3, SORL1, SOX4, SOX9, SPRR1A,
SPRY2, SRGN, SUV39H1, SYNRG, TACSTD2, TAF5, TCN1, TFAP2A, TGFBR2, TIMM9, TIPARP, TM4SF1, TMPO, TNFAIP2, TOMM70, TOX3, TRIM29, TSC22D1, TXLNA, UCK2, VPS28, WDR82, XBP1
